CPC009 A375 6H-BRD-K18726304-10.0
Homo sapiens, Enrichr library LINCS L1000 Chem Pert

Set type: genes differentially expressed after treatment with a drug or compound
Resource: https://clue.io/

Up-regulated or higher (52):
- ACKR4 (atypical chemokine receptor 4)
- ADAM18 (ADAM metallopeptidase domain 18)
- ADAM28 (ADAM metallopeptidase domain 28)
- ADRA1A (adrenoceptor alpha 1A)
- ALDOB (aldolase, fructose-bisphosphate B)
- ANKRD10 (ankyrin repeat domain 10)
- APOE (apolipoprotein E)
- BTF3P11 (basic transcription factor 3 pseudogene 11)
- C11orf71 (chromosome 11 open reading frame 71)
- C6orf62 (chromosome 6 open reading frame 62)
- CAP2 (cyclase associated actin cytoskeleton regulatory protein 2)
- CCDC91 (coiled-coil domain containing 91)
- CLCN7 (Cl-/H+ antiporter 7)
- CMPK1 (cytidine/uridine monophosphate kinase 1)
- CPNE3 (copine 3)
- CPNE6 (copine 6)
- CTDP1 (CTD phosphatase 1)
- CTRB2 (chymotrypsinogen B2)
- CYP2A7 (cytochrome P450 family 2 subfamily A member 7)
- CYP51A1 (cytochrome P450 family 51 subfamily A member 1)
- DCPS (decapping enzyme, scavenger)
- DCTD (dCMP deaminase)
- DDB2 (damage specific DNA binding protein 2)
- DYNLL1 (dynein light chain LC8-type 1)
- EDNRA (endothelin receptor type A)
- GYS1 (glycogen synthase 1)
- HBB (hemoglobin subunit beta)
- HBS1L (HBS1 like translational GTPase)
- IL16 (interleukin 16)
- ITGB4 (integrin subunit beta 4)
- KCNJ12 (potassium inwardly rectifying channel subfamily J member 12)
- KDM6A (lysine demethylase 6A)
- KIF18B (kinesin family member 18B)
- NOSIP (nitric oxide synthase interacting protein)
- NR0B1 (nuclear receptor subfamily 0 group B member 1)
- NR0B2 (nuclear receptor subfamily 0 group B member 2)
- NXT1 (nuclear transport factor 2 like export factor 1)
- OAT (ornithine aminotransferase)
- OLFML2B (olfactomedin like 2B)
- OXA1L (OXA1L mitochondrial inner membrane insertase)
- PKP3 (plakophilin 3)
- PLXND1 (plexin D1)
- PPFIBP2 (PPFIB scaffold protein 2)
- PPIA (peptidylprolyl isomerase A)
- PRCP (prolylcarboxypeptidase)
- RAB3GAP2 (RAB3 GTPase activating non-catalytic protein subunit 2)
- RFC5 (replication factor C subunit 5)
- SHB (SH2 domain containing adaptor protein B)
- TUBB6 (tubulin beta 6 class V)
- UBE2C (ubiquitin conjugating enzyme E2 C)
- XRCC4 (X-ray repair cross complementing 4)
- ZNF287 (zinc finger protein 287)

Down-regulated or lower (67):
CENPC CASKIN2 ZSCAN12 EIF2B3 EDA2R CACNA1A BBIP1 CCL5 ALDOA ASGR2 BCR FOXG1 ZNF783 AKIRIN2-AS1 GOLGA2 ZSCAN16 FRZB ZNF10 LDLRAP1 ZMYM2 OXCT1 HLA-DMA HUS1 SP110 AAK1
TMEM258 ARHGAP28 APEH PLXNA1 KIF14 FGA ZNF79 ALDH9A1 ZNHIT3 PTPN1 RECK SH3BP5 ZNHIT2 ZYX CLEC1B GABRR2 ZNHIT6 CAPNS1 BOP1 EBLN2 NALF2 CTNNAL1 OR10J1 CLTA COLGALT2
CACNA1I BRCA2 AKR1A1 CDKN2D DPY19L2P2 KRIT1 DLD CLDN7 AKT1 EGFR JUN PRDM16 KNG1 EYA2 TDRD3 GNPDA1 BHMT
